Organism: Homo sapiens
Source: Harmonizome dataset Carcinogenome Chemical Perturbation Carcinogenicity Signatures
Set type: small molecule perturbation
Association: gene-small molecule perturbation associations by differential expression of gene following small molecule perturbation
Measurement: gene expression by L1000 assay

Increased expression (60):
- CCDC92 (coiled-coil domain containing 92)
- CARMIL1 (capping protein regulator and myosin 1 linker 1)
- SH3BP5 (SH3 domain binding protein 5)
- HADH (hydroxyacyl-CoA dehydrogenase)
- MAST2 (microtubule associated serine/threonine kinase 2)
- PIK3R3 (phosphoinositide-3-kinase regulatory subunit 3)
- HBA1 (hemoglobin subunit alpha 1)
- ACAA1 (acetyl-CoA acyltransferase 1)
- CNRIP1 (cannabinoid receptor interacting protein 1)
- COQ8A (coenzyme Q8A)
- PNKP (polynucleotide kinase 3'-phosphatase)
- CCL2 (C-C motif chemokine ligand 2)
- MTHFD2 (methylenetetrahydrofolate dehydrogenase (NADP+ dependent) 2, methenyltetrahydrofolate cyclohydrolase)
- GAMT (guanidinoacetate N-methyltransferase)
- ACY1 (aminoacylase 1)
- MLLT11 (MLLT11 transcription factor 7 cofactor)
- AMDHD2 (amidohydrolase domain containing 2)
- MYL6B (myosin light chain 6B)
- CDPF1 (cysteine rich DPF motif domain containing 1)
- HBB (hemoglobin subunit beta)
- OLFML2B (olfactomedin like 2B)
- IMPDH2 (inosine monophosphate dehydrogenase 2)
- BAX (BCL2 associated X, apoptosis regulator)
- INPP1 (inositol polyphosphate-1-phosphatase)
- RGS2 (regulator of G protein signaling 2)
- SKIC2 (SKI2 subunit of superkiller complex)
- EIF4ENIF1 (eukaryotic translation initiation factor 4E nuclear import factor 1)
- NDUFAF3 (NADH:ubiquinone oxidoreductase complex assembly factor 3)
- MCUR1 (mitochondrial calcium uniporter regulator 1)
- PICK1 (protein interacting with PRKCA 1)
- SFXN1 (sideroflexin 1)
- STN1 (STN1 subunit of CST complex)
- ATXN2 (ataxin 2)
- CARM1 (coactivator associated arginine methyltransferase 1)
- FKBP14 (FKBP prolyl isomerase 14)
- MRPS33 (mitochondrial ribosomal protein S33)
- PEX12 (peroxisomal biogenesis factor 12)
- NUP205 (nucleoporin 205)
- CCNG1 (cyclin G1)
- QDPR (quinoid dihydropteridine reductase)
- B4GAT1 (beta-1,4-glucuronyltransferase 1)
- BACE2 (beta-secretase 2)
- INF2 (inverted formin 2)
- DUX4 (double homeobox 4)
- DCUN1D4 (defective in cullin neddylation 1 domain containing 4)
- TBC1D16 (TBC1 domain family member 16)
- ARPC1A (actin related protein 2/3 complex subunit 1A)
- TNRC6B (trinucleotide repeat containing adaptor 6B)
- DUSP4 (dual specificity phosphatase 4)
- SERPINA3 (serpin family A member 3)
- MYO18A (myosin XVIIIA)
- IKZF1 (IKAROS family zinc finger 1)
- SRPX (sushi repeat containing protein X-linked)
- SNUPN (snurportin 1)
- PARP2 (poly(ADP-ribose) polymerase 2)
- CERK (ceramide kinase)
- ANKRA2 (ankyrin repeat family A member 2)
- ITPRID2 (ITPR interacting domain containing 2)
- IGF2BP2 (insulin like growth factor 2 mRNA binding protein 2)
- RNF34 (ring finger protein 34)

Decreased expression (214):
UBE2C, KRT14, SGK1, PSRC1, ACOT9, CHIC2, TOP2A, CDC20, TRAPPC3, PMM2, BASP1, ANKRD10, NCAPD2, HS2ST1, CCNB2, LYPLA1, PPP2R5E, CDCA8, KIF20A, PSIP1, ARID4B, CHIT1, KIF4A, PLK1, FLG,
GJD2, KCNJ14, HMGCR, PHOX2A, RFPL2, HAPSTR1, ITGAE, HOXD9, PLA2G3, ZNF778, KCNAB3, CDKN1B, ASPM, LCE2B, FAIM, TMEM165, GLRA2, IFT57, NAV2, TAF11, HOXC8, TMSB15B, SMAD9, NMU, RNF39,
PRPSAP2, PYGO1, KIF11, KRT2, BTNL2, CTDSP2, TET3, GDF5, GPR63, CTNNA3, KLK2, PILRA, SLAMF1, MSI1, RBM8A, MADCAM1, PPM1B, BUB1B, TLR8, LGALS14, GPR52, AOC2, GJD3, ADAMTS13, CLDN16,
SLC39A2, LUZP2, SLC5A6, NOL10, IRX4, SLC24A4, LY6G6C, TNF, HYDIN, NUDT13, SLC9A8, SERTAD3, SH2D4A, IL37, BCOR, TRDMT1, TFDP3, PDE6G, AMBN, DOK2, LILRA1, KCNA2, PDE6D, ADGRE3, LORICRIN,
KLHL29, BARX2, FAM13B, TEAD1, CCNB1, ADAM20, RFX2, ATF3, SLC61A1, PKD2L1, WHR1, ZNF324B, CAMK1D, INHBB, BFSP2, RANBP17, SLC18A1, RIMS1, NDST4, ST7L, CRYBB2, ZC3H12A, PDGFRA, MELTF, FAM32A,
STX5, TEX11, PEA15, PACC1, ARHGEF28, SIRPB1, SLC14A2, RENBP, HTR3B, COX16, IL3, GFI1B, GIMAP4, C2CD2L, GBP1, NPTX1, HTR1E, LRP6, NSD3, MIMS2, FUBP1, CD83, PHOX2B, STEEP1, RFPL3,
TBXAS1, EXT1, FCN2, FASN, NOX1, KRT37, PPP1R13L, KCNA4, MTNR1A, ACSM1, VAV1, ICE1, CTSS, NUDT19, CSAD, KCNS1, VASP, LILRA5, TIMM50, MAPK10, STRN, ZBTB39, OR1E2, COL9A1, MAP7D1,
SRD5A1, CDH10, TRPC4, CAMSAP2, RAB9A, AGO4, WWC1, NCAN, ARL2BP, APOBR, SYTL3, KRT33B, PRR14L, IFNA13, FCAR, ETV3, KIF14, TAS2R4, PPEF1, IFT140, GNAT2, PPP1R15A, LILRA3, CDC25C, CBX2,
TENT4A, KCNQ3, ICAM4, CCDC177, CLTA, SRF, ETF1, DBI, JPT2, KCNJ9, GEMIN7, PPP4R3B, HMGN4, GRM6

Set: CRCGN017_MCF10A.WT.HP_24H:F10
pyrimethamine 102.48 um perturbation at 24 h in MCF10A.WT.HP (Carcinogenome)
